BRD-A47816767_-666_HA1E_24.0_h_10.0_um
Homo sapiens, Harmonizome dataset LINCS L1000 CMAP Signatures of Differentially Expressed Genes for Small Molecules

Set type: small molecule perturbation
Association: gene-small molecule associations by differential expression of gene following small molecule perturbation
Measurement: gene expression by L1000 assay

Increased expression (166):
CDC50B, CADM1, TTC17, CITED2, IDO1, BMP2, POMZP3, TUFT1, VLDLR, NPC1, RELB, HLA-B, SORL1, TGFA, KLF6, FEZ1, CPE, GSN, ACADVL, ACKR3, INSM1, RAP1GAP2, CASP1, HECA, DDX3Y,
HILPDA, TPD52, ATF3, RPS4Y1, UPP1, CLDN3, COL8A2, RSRC2, HSPB8, 1060P11.3, LYZ, INPP1, GALNT12, RGS1, S100A9, PTGER4, CA2, RPS6KA5, TSC22D3, MME, ADRB2, APLP2, TP63, MN1, CHIC2,
INAVA, RALGDS, IER5, OSER1, PEG3, WARS1, KLF4, STX3, CSTA, PRUNE2, IVNS1ABP, CLEC2B, SPRY2, PPP1R15A, HSPA4L, LCP1, PTHLH, CD55, STC1, SERPINA1, AREG, TXNIP, KCNJ2, ITM2A, DUSP5,
RARRES2, SEL1L3, MXI1, FOXJ3, WSB1, SLC6A8, CPQ, RPS6KA1, SLC2A3, DDB2, DNAJB2, TCEAL2, CRISP3, CRYAB, SDC4, BNIP3, CES2, CEP15, KLF5, WDTC1, SLC12A2, RGCC, GALE, MKRN1, GREM1,
DDIT3, FILIP1L, CXCL9, P4HA1, EMX2, CPB1, PELI1, PMAIP1, GOLGA8B, ARHGAP32, P4HA2, OLFML2A, HLA-C, GDF15, G0S2, MFAP5, CCND2, KLHL24, SESN1, HIVEP2, TFF3, DLGAP4, MTUS1, GPI, BCL6,
CBLB, ABHD4, CCL20, ENO2, STK10, NDRG1, KRT14, SPAG4, HK2, APBB2, ZFPM2, BHLHE41, PPL, STAMBP, S100A8, CTSK, PLXNB2, TOX3, COXFA4L2, MAFF, DSP, RIOK3, HES1, NUPR1, ERO1A,
RRAGD, GADD45A, PHACTR2, GGT1, FAS, SCG5, TMEM47, ALDOC, FST, P2RX4, ETS1, DUSP6, KRT5, VEGFA, SAT1, CDKN1A

Decreased expression (138):
ALCAM ARF4 ARL6IP1 ARMCX2 ASF1A ASPM ATMIN ATP5F1C AURKA BIRC5 BMI1 BST2 CALR CBR1 CBX3 CCL2 CCNA2 CCNB1 CCNB2 CCND1 CD58 CD59 CDC123 CDC20 CDC25B
CDCA3 CDKN3 CENPA CENPB CENPE CENPF CEP55 CETN2 CIRBP CKAP2 CKS2 CNN3 COMMD3 CRYZ DEPDC1 DHCR24 DKC1 DLGAP5 DNAJA1 DPYSL2 DSTN ELK3 ELOVL6 EPN2 EXTL2
FADD FAM171A1 FASTKD5 FBXO9 FKBP1A GDI2 GET1 GLIPR1 GNAI3 GRWD1 H2AC6 H2BC12 H2BC12L HDAC2 HMGB3 HMMR HNMT HNRNPA3 HOXA10 HOXA5 HSD17B11 HSPA14 ID3 IGFBP1 IGFBP4
IL1R1 JADE2 JPT1 KIF20A KIF23 KIF2C KPNA2 LBR LDLR LIPA LSM1 MAGED1 MARCKS MARCKSL1 MAT2A MGAT2 MPZL1 NETO2 NOP56 NPY1R NQO1 NT5DC2 NUP62 PAIP1 PBK
PIMREG PLK1 POLE2 POSTN PSME3 PSRC1 PTP4A2 RIN2 RPP40 RUVBL1 SACM1L SEPHS1 SHCBP1 SHLD2 SKP1 SLC25A13 SMARCE1 SORD SRSF1 SRSF2 SRSF3 STMN1 SUB1 SYNCRIP TCF4
TFPI TIMM13 TIMM17A TM4SF1 TMEM14A TMEM243 TOP2A TRAK2 TXNDC9 UBE2C UBE2S WDR77 WNT5A
